Set: CPC014 HA1E 6H-l-6307-10.0
Species: Homo sapiens
Database: Enrichr library LINCS L1000 Chem Pert
Set type: genes differentially expressed after treatment with a drug or compound
Resource: https://clue.io/

Up-regulated or higher (88):
ABCF2 ABI2 AFF1 APMAP ATP6V0A1 BAHCC1 C6orf62 CCDC81 CD4 CDK16 CDKL3 CIZ1 COCH COPZ1 CYP11A1 DOCK9 DPF2 EDA EID1 EPS8 GNA15 HAB1 HIC2 HLA-DRA HNRNPA3
HNRNPDL HSPG2 HUS1 ID4 IDH3A IGFALS IGSF3 IL16 IL1R2 IREB2 IRF5 ITGA2B ITGB3 KAT8 KIF22 KLK13 MTMR1 NOS2 NPBWR2 NPEPL1 NPHS1 NR2E3 NR2F6 NR3C1 NRIP3
NRP1 P2RY14 P2RY2 PHC1 PMP22 PNLIPRP2 POU3F2 QKI RARB REEP4 RREB1 SEC63 SLC25A4 ST3GAL6 SYNRG TBC1D1 TGM2 TMEM132A TPI1 WASHC3 XK YRDC ZNF10 ZNF783 ZNF787
ZNF79 ZNF839 ZNF84 ZNHIT2 ZNHIT3 ZNHIT6 ZNRF4 ZP2 ZRSR2 ZSCAN12 ZSCAN16 ZYX ZZEF1

Down-regulated or lower (95):
ABHD2, ABL1, ACTN2, ACYP2, ADCY2, AKR1B1, ALX3, ANGPTL2, ANKRD36BP2, AOX1, AP1M2, APBA1, ARHGAP25, ARRB2, ASXL1, ATP11A, ATPAF2, ATXN7L1, BCAT2, BCR, C11orf71, CALM1, CARMIL1, CASP6, CBFB,
CCDC59, CCHCR1, CCL5, CCR9, CD59, CDHR1, CELF3, CENPC, CEP131, CHD7, CHMP1B, CLEC16A, CNPY2, COL8A1, CRB1, CUX2, CYLD, DDR1, DEGS1, DHRS2, DSG2, DYNLL1, EHMT1, EIF4A1, EML3,
EPRS1, ERG, ESR1, FASN, FBXW4P1, FKBP4, FTSJ1, FUBP1, GATA3, GBX2, GDI2, GP2, GYG2, HADHB, HEG1, HHEX, HNF4G, HNRNPAB, ITGB3BP, JPT2, KHDC4, KIF5C, KLHL21, LAMA3, LDB3,
LYRM1, MELK, NUP93, PAX8, PHKG2, PPARG, PRCP, PRDX6, PSMC6, PSMD2, PTK2B, PVRIG, RAD9A, REX1BD, SDHB, SH3BP5, SKIC2, STAT5B, STK25, YJU2
